Set: GSE162892 4 V 1 ISOX HUMAN
Species: Homo sapiens
Database: Enrichr library RummaGEO DrugPerturbations 2025
Study: GSE162892
Set type: genes differentially expressed after treatment with a drug or compound
Resource: https://rummageo.com/

Up-regulated or higher (53):
CCDC152, CD1D, CHST6, COL20A1, DACT1, DDX3Y, DMGDH, DOCK9, EIF1AY, ELFN2, ESRP1, FBXO2, FOXA3, GADD45B, GALNT15, GALP, GASK1B, GOLGA8A, GSTA1, HBEGF, HLA-F, HM13, HSPA1A, ITGB5, ITIH6,
JADE1, KCNB2, KDM5D, KLHDC7B, KYAT3, MAN1B1, MLXIP, NLGN4Y, NRG1, ONECUT3, OPCML, OR2L13, PCDHA6, PDGFC, POFUT1, PPP1CB, PYGL, RIPPLY1, SNCB, TAFA5, TBC1D3I, TM9SF4, TMSB4Y, UGT1A1, USP9Y,
ZFY, ZNF229, ZNF736

Down-regulated or lower (58):
- ALG13 (ALG13 UDP-N-acetylglucosaminyltransferase subunit)
- AQP10 (aquaporin 10)
- B3GNT8 (UDP-GlcNAc:betaGal beta-1,3-N-acetylglucosaminyltransferase 8)
- C1GALT1C1L (C1GALT1 specific chaperone 1 like)
- C5orf63 (chromosome 5 open reading frame 63)
- CA2 (carbonic anhydrase 2)
- CCNG1 (cyclin G1)
- CD99L2 (CD99 molecule like 2)
- CDK16 (cyclin dependent kinase 16)
- CHST15 (carbohydrate sulfotransferase 15)
- CORO7-PAM16 (CORO7-PAM16 readthrough)
- CPNE1 (copine 1)
- CTPS2 (CTP synthase 2)
- EIF1AX (eukaryotic translation initiation factor 1A X-linked)
- EIF2S3B (eukaryotic translation initiation factor 2 subunit gamma B)
- F8A2 (coagulation factor VIII associated 2)
- F8A3 (coagulation factor VIII associated 3)
- GSTM4 (glutathione S-transferase mu 4)
- KDM5C (lysine demethylase 5C)
- KLHL15 (kelch like family member 15)
- LCN9 (lipocalin 9)
- LIPM (lipase family member M)
- MC2R (melanocortin 2 receptor)
- MYOM2 (myomesin 2)
- NSDHL (NAD(P) dependent 3-beta-hydroxysteroid dehydrogenase NSDHL)
- OTUD5 (OTU deubiquitinase 5)
- PDE3A (phosphodiesterase 3A)
- PIR (pirin)
- POU5F1 (POU class 5 homeobox 1)
- PPARGC1A (PPARG coactivator 1 alpha)
- PQBP1 (polyglutamine binding protein 1)
- PSCA (prostate stem cell antigen)
- PUDP (pseudouridine 5'-phosphatase)
- SCRN1 (secernin 1)
- SLC35A2 (solute carrier family 35 member A2)
- SLC35B4 (solute carrier family 35 member B4)
- SLC71A1 (solute carrier family 71 member 1)
- SMC1A (structural maintenance of chromosomes 1A)
- ST6GALNAC6 (ST6 N-acetylgalactosaminide alpha-2,6-sialyltransferase 6)
- STS (steroid sulfatase)
- SYAP1 (synapse associated protein 1)
- SYTL3 (synaptotagmin like 3)
- TFE3 (transcription factor binding to IGHM enhancer 3)
- TMOD3 (tropomodulin 3)
- TMPRSS11B (transmembrane serine protease 11B)
- TNMD (tenomodulin)
- TP53TG3F (TP53 target 3 family member F)
- TRIM4 (tripartite motif containing 4)
- UBA1 (ubiquitin like modifier activating enzyme 1)
- UBB (ubiquitin B)
- USP11 (ubiquitin specific peptidase 11)
- ZNF37A (zinc finger protein 37A)
- ZNF518B (zinc finger protein 518B)
- ZNF558 (zinc finger protein 558)
- ZNF658 (zinc finger protein 658)
- ZNF667 (zinc finger protein 667)
- ZNF71 (zinc finger protein 71)
- ZP3 (zona pellucida glycoprotein 3)
